Organism: Homo sapiens
Source: Enrichr library HDSigDB Human 2021
Set type: gene signatures collected for Huntington's disease research
Resource: https://www.hdinhd.org/

Genes (145):
- ACY3 (aminoacylase 3)
- ADAMTS16 (ADAM metallopeptidase with thrombospondin type 1 motif 16)
- AIFM3 (AIF family member 3)
- ALDH1A3 (aldehyde dehydrogenase 1 family member A3)
- ARHGEF16 (Rho guanine nucleotide exchange factor 16)
- B3GNT4 (UDP-GlcNAc:betaGal beta-1,3-N-acetylglucosaminyltransferase 4)
- BMP4 (bone morphogenetic protein 4)
- BTBD16 (BTB domain containing 16)
- C2 (complement C2)
- CA2 (carbonic anhydrase 2)
- CABP7 (calcium binding protein 7)
- CACNG5 (calcium voltage-gated channel auxiliary subunit gamma 5)
- CAMK2N2 (calcium/calmodulin dependent protein kinase II inhibitor 2)
- CCDC190 (coiled-coil domain containing 190)
- CDCA7L (cell division cycle associated 7 like)
- CHAT (choline O-acetyltransferase)
- CHDH (choline dehydrogenase)
- CHI3L1 (chitinase 3 like 1)
- CLDN14 (claudin 14)
- CLDN19 (claudin 19)
- COL15A1 (collagen type XV alpha 1 chain)
- COTL1 (coactosin like F-actin binding protein 1)
- CTBP2 (C-terminal binding protein 2)
- DCT (dopachrome tautomerase)
- DEPDC1B (DEP domain containing 1B)
- DMRTA1 (DMRT like family A1)
- DOC2GP (double C2 domain gamma, pseudogene)
- DRD5 (dopamine receptor D5)
- ECEL1 (endothelin converting enzyme like 1)
- ELFN1 (extracellular leucine rich repeat and fibronectin type III domain containing 1)
- ENHO (energy homeostasis associated)
- ENPP6 (ectonucleotide pyrophosphatase/phosphodiesterase 6)
- ESM1 (endothelial cell specific molecule 1)
- ETNK2 (ethanolamine kinase 2)
- EYA4 (EYA transcriptional coactivator and phosphatase 4)
- FAM186B (family with sequence similarity 186 member B)
- FBLN5 (fibulin 5)
- FGFR4 (fibroblast growth factor receptor 4)
- GDPD2 (glycerophosphodiester phosphodiesterase domain containing 2)
- GLI1 (GLI family zinc finger 1)
- GPR153 (G protein-coupled receptor 153)
- GPR4 (G protein-coupled receptor 4)
- GRIN2D (glutamate ionotropic receptor NMDA type subunit 2D)
- GSTM2 (glutathione S-transferase mu 2)
- GSTT1 (glutathione S-transferase theta 1)
- GUCY2F (guanylate cyclase 2F, retinal)
- H2BC10 (H2B clustered histone 10)
- H2BC21 (H2B clustered histone 21)
- H2BC4 (H2B clustered histone 4)
- H2BC5 (H2B clustered histone 5)
- H2BC6 (H2B clustered histone 6)
- H2BC7 (H2B clustered histone 7)
- H2BC8 (H2B clustered histone 8)
- H4C1 (H4 clustered histone 1)
- H4C11 (H4 clustered histone 11)
- H4C12 (H4 clustered histone 12)
- H4C13 (H4 clustered histone 13)
- H4C14 (H4 clustered histone 14)
- H4C15 (H4 clustered histone 15)
- H4C16 (H4 histone 16)
- H4C2 (H4 clustered histone 2)
- H4C3 (H4 clustered histone 3)
- H4C4 (H4 clustered histone 4)
- H4C5 (H4 clustered histone 5)
- H4C6 (H4 clustered histone 6)
- H4C8 (H4 clustered histone 8)
- H4C9 (H4 clustered histone 9)
- HOMER2 (homer scaffold protein 2)
- HOPX (HOP homeobox)
- HROB (homologous recombination factor with OB-fold)
- HTR2A (5-hydroxytryptamine receptor 2A)
- IL33 (interleukin 33)
- IP6K3 (inositol hexakisphosphate kinase 3)
- IRAK3 (interleukin 1 receptor associated kinase 3)
- ITIH3 (inter-alpha-trypsin inhibitor heavy chain 3)
- KCNK13 (potassium two pore domain channel subfamily K member 13)
- KCNK5 (potassium two pore domain channel subfamily K member 5)
- LAD1 (ladinin 1)
- LMO1 (LIM domain only 1)
- LRAT (lecithin retinol acyltransferase)
- LY6G6F (lymphocyte antigen 6 family member G6F)
- MATN1 (matrilin 1)
- MCAM (melanoma cell adhesion molecule)
- MCEMP1 (mast cell expressed membrane protein 1)
- MICOS10-NBL1 (MICOS10-NBL1 readthrough)
- MMP15 (matrix metallopeptidase 15)
- MRGPRE (MAS related GPR family member E)
- NAT8 (N-acetyltransferase 8 (putative))
- NAT8B (N-acetyltransferase 8B (putative, gene/pseudogene))
- NBL1 (NBL1, DAN family BMP antagonist)
- NGFR (nerve growth factor receptor)
- NHLRC4 (NHL repeat containing 4)
- NNAT (neuronatin)
- NPPC (natriuretic peptide C)
- NPR1 (natriuretic peptide receptor 1)
- NR1I3 (nuclear receptor subfamily 1 group I member 3)
- NT5E (5'-nucleotidase ecto)
- NUDT17 (nudix hydrolase 17)
- PDE8A (phosphodiesterase 8A)
- PDLIM2 (PDZ and LIM domain 2)
- PGF (placental growth factor)
- PLP1 (proteolipid protein 1)
- PMAIP1 (phorbol-12-myristate-13-acetate-induced protein 1)
- PPL (periplakin)
- PPP1R14C (protein phosphatase 1 regulatory inhibitor subunit 14C)
- PROB1 (proline rich basic protein 1)
- PRX (periaxin)
- QDPR (quinoid dihydropteridine reductase)
- QRFPR (pyroglutamylated RFamide peptide receptor)
- RAG1 (recombination activating 1)
- RGSL1 (regulator of G protein signaling like 1)
- SACK1B (scaffolding CK1 anchoring protein B)
- SEMA4G (semaphorin 4G)
- SEMA6D (semaphorin 6D)
- SERPINB1 (serpin family B member 1)
- SGCZ (sarcoglycan zeta)
- SHD (Src homology 2 domain containing transforming protein D)
- SHISA6 (shisa family member 6)
- SLC12A8 (solute carrier family 12 member 8)
- SLC24A3 (solute carrier family 24 member 3)
- SLC25A18 (solute carrier family 25 member 18)
- SLC25A48 (solute carrier family 25 member 48)
- SLC45A3 (solute carrier family 45 member 3)
- SLC5A7 (solute carrier family 5 member 7)
- SLC67A1 (solute carrier family 67 member 1)
- SLC6A11 (solute carrier family 6 member 11)
- SNCG (synuclein gamma)
- STRIP2 (striatin interacting protein 2)
- SUSD2 (sushi domain containing 2)
- SVEP1 (sushi, von Willebrand factor type A, EGF and pentraxin domain containing 1)
- THRSP (thyroid hormone responsive)
- TMC3 (transmembrane channel like 3)
- TMEM114 (transmembrane protein 114)
- TMEM266 (transmembrane protein 266)
- TNFRSF13C (TNF receptor superfamily member 13C)
- TRAF1 (TNF receptor associated factor 1)
- TREML2 (triggering receptor expressed on myeloid cells like 2)
- TRPC3 (transient receptor potential cation channel subfamily C member 3)
- TSPAN2 (tetraspanin 2)
- TSPAN33 (tetraspanin 33)
- WHRN (whirlin)
- WNT5B (Wnt family member 5B)
- ZAR1L (zygote arrest 1 like)
- ZNF423 (zinc finger protein 423)
- ZNF488 (zinc finger protein 488)

Gene set: Genes Changed In Striatum From The 75 Wk MJD84.2 Mice GSE107958
Study: GSE107958
